RBCK1
Homo sapiens, CM4AI KOLF21J CRISPRi Gene Perturbation Atlas, Harmonizome

Up-regulated genes (215):
AANAT ABCA4 ADCY4 AGBL4 AGTR1 AKNAD1 ALDH1B1 ALX3 APOA2 APOBEC1 APOC2 APOL6 ARHGAP15 ARMS2 ASCC3 ATF5 ATMIN ATP6V0D2 AVP BLOC1S6 BNC1 BOLA2B C1QL2 C1QL4 C7orf57
C8orf89 CABP4 CABP5 CAPN15 CARD16 CBLN3 CCDC150 CCDC17 CCR3 CDK2AP2 CDKN2B CEPT1 CFAP100 CFAP157 CHRNA1 CIMIP4 CNGB1 CNR1 CNR2 COP1 CORO2A CRAT CSTA CTXN2 CTXND2
CX3CR1 CYBB CYP26B1 CYP2W1 DCAF7 DUSP26 EIF2S3B EIF3CL EOMES ERCC3 F10 FAAP20 FABP7 FBXO40 FIMP1 FMR1NB FPR1 FYB1 GABRA1 GALNT2 GCM2 GDF9 GFRA3 GFRAL GJB1
GLIPR2 GML GNGT2 GOLGA6A GPR142 GPR157 GPR75 GREB1L HDDC3 HGD HNF1A IFITM5 IGF2 IGFL3 IGSF3 IL5 IL9R IMPG2 ISCA1 ISL1 ITGAM ITPRID1 KCNA1 KCNA6 KCNAB2
KCNF1 KIF11 LHB LHX9 LRG1 LYPD5 LYVE1 MAGEA12 MAGEB3 MAGEC3 MAGED4 MARCO MBD3L3 MGAM MMP20 MOV10L1 MRLN MRPS14 MSX2 MUC5B NANOS3 NANS NAT2 NCAPD2 NDUFV3
NENF NPFF NRN1 NT5C1B NUBP2 OCM OR4D2 OR51B5 OR56A1 ORM2 OTC OVGP1 PARP4 PAX4 PAX6 PCDHA3 PCDHB11 PDCD6 PDZD9 PGA5 PHYHIPL PLPP7 POFUT2 POU3F3 PRKG2
PRMT2IP PRSS37 PSMB1 PTCHD1 PTPN22 RETNLB RGCC RHPN2 RNF133 RS1 RSPO3 RTP4 RWDD4 RXFP4 S100A5 S100A7 SAG SCAF8 SCGB1A1 SCGN SCRT2 SDSL SERPINC1 SFTPB SIGLEC11
SLC18A1 SLC25A52 SLC2A3 SLC35G5 SLC36A3 SLC5A1 SLC5A7 SLCO2B1 SLX1A SMIM26 STMND1 SULT1E1 THBD TICAM1 TINAG TJP2 TLDC2 TMEM139 TMEM141 TMEM176B TMEM72 TMIGD3 TMPRSS12 TMPRSS13 TOMM5
TPH1 TREX2 TSPAN19 TSR3 TTLL13 UPK3A VWA3B VWA7 WBP1L WDCP ZAR1 ZNF627 ZNF727 ZSCAN30 ZSWIM2
